Organism: Homo sapiens
Source: Harmonizome dataset Tahoe Therapeutics Tahoe 100M Perturbation Atlas
Set type: drug perturbation
Association: gene-drug perturbation associations by differential expression of gene following drug perturbation
Measurement: gene expression by RNA-seq

Increased expression (100):
- DST (dystonin)
- RASAL2 (RAS protein activator like 2)
- PABPC1 (poly(A) binding protein cytoplasmic 1)
- ANXA1 (annexin A1)
- PLK2 (polo like kinase 2)
- PARD3 (par-3 family cell polarity regulator)
- LDHA (lactate dehydrogenase A)
- EHBP1 (EH domain binding protein 1)
- ROBO2 (roundabout guidance receptor 2)
- EEF2 (eukaryotic translation elongation factor 2)
- FSTL5 (follistatin like 5)
- SEMA3A (semaphorin 3A)
- HERC4 (HECT and RLD domain containing E3 ubiquitin protein ligase 4)
- HSP90AA1 (heat shock protein 90 alpha family class A member 1)
- ERBIN (erbb2 interacting protein)
- CRIM1 (cysteine rich transmembrane BMP regulator 1)
- RAB7A (RAB7A, member RAS oncogene family)
- TBC1D5 (TBC1 domain family member 5)
- GCG (glucagon)
- TANC2 (tetratricopeptide repeat, ankyrin repeat and coiled-coil containing 2)
- SYT1 (synaptotagmin 1)
- SRGAP1 (SLIT-ROBO Rho GTPase activating protein 1)
- CARD16 (caspase recruitment domain family member 16)
- MDM2 (MDM2 proto-oncogene)
- PCBP2 (poly(rC) binding protein 2)
- NF1 (neurofibromin 1)
- CELF2 (CUGBP Elav-like family member 2)
- USP53 (ubiquitin specific peptidase 53)
- ARL5B (ARF like GTPase 5B)
- RAD51B (RAD51 paralog B)
- ERBB4 (erb-b2 receptor tyrosine kinase 4)
- LRBA (LPS responsive beige-like anchor protein)
- SLC7A11 (solute carrier family 7 member 11)
- H1-0 (H1.0 linker histone)
- BIRC6 (baculoviral IAP repeat containing 6)
- ARF4 (ARF GTPase 4)
- ECT2 (epithelial cell transforming 2)
- MGAT4C (MGAT4 family member C)
- ADIPOR2 (adiponectin receptor 2)
- PDK4 (pyruvate dehydrogenase kinase 4)
- HSPB1 (heat shock protein family B (small) member 1)
- TGM2 (transglutaminase 2)
- BCL6 (BCL6 transcription repressor)
- CLDN1 (claudin 1)
- AKT3 (AKT serine/threonine kinase 3)
- RAB1A (RAB1A, member RAS oncogene family)
- PUM1 (pumilio RNA binding family member 1)
- KSR2 (kinase suppressor of ras 2)
- PICALM (phosphatidylinositol binding clathrin assembly protein)
- CDK17 (cyclin dependent kinase 17)
- RAP1GDS1 (Rap1 GTPase-GDP dissociation stimulator 1)
- HSPD1 (heat shock protein family D (Hsp60) member 1)
- TNFRSF10B (TNF receptor superfamily member 10b)
- RPS4X (ribosomal protein S4 X-linked)
- LMO7 (LIM domain 7)
- VTI1A (vesicle transport through interaction with t-SNAREs 1A)
- NOLC1 (nucleolar and coiled-body phosphoprotein 1)
- VPS8 (VPS8 subunit of CORVET complex)
- ZCCHC7 (zinc finger CCHC-type containing 7)
- GPBP1 (GC-rich promoter binding protein 1)
- HSP90AB1 (heat shock protein 90 alpha family class B member 1)
- PHLDA1 (pleckstrin homology like domain family A member 1)
- IARS1 (isoleucyl-tRNA synthetase 1)
- SLMAP (sarcolemma associated protein)
- RAPGEF2 (Rap guanine nucleotide exchange factor 2)
- TSPAN5 (tetraspanin 5)
- NSUN6 (NOP2/Sun RNA methyltransferase 6)
- UBE2D3 (ubiquitin conjugating enzyme E2 D3)
- HSPA9 (heat shock protein family A (Hsp70) member 9)
- FER (FER tyrosine kinase)
- RBMS3 (RNA binding motif single stranded interacting protein 3)
- TPR (translocated promoter region, nuclear basket protein)
- ANXA2 (annexin A2)
- PRKDC (protein kinase, DNA-activated, catalytic subunit)
- RBPJ (recombination signal binding protein for immunoglobulin kappa J region)
- MAP4 (microtubule associated protein 4)
- TNFRSF10D (TNF receptor superfamily member 10d)
- FAT1 (FAT atypical cadherin 1)
- CAMK2D (calcium/calmodulin dependent protein kinase II delta)
- USP34 (ubiquitin specific peptidase 34)
- MKLN1 (muskelin 1)
- TUT4 (terminal uridylyl transferase 4)
- HMGCS1 (3-hydroxy-3-methylglutaryl-CoA synthase 1)
- ZNF407 (zinc finger protein 407)
- TMBIM6 (transmembrane BAX inhibitor motif containing 6)
- MARCHF6 (membrane associated ring-CH-type finger 6)
- CNOT1 (CCR4-NOT transcription complex subunit 1)
- ELP4 (elongator acetyltransferase complex subunit 4)
- ARIH1 (ariadne RBR E3 ubiquitin protein ligase 1)
- NR5A2 (nuclear receptor subfamily 5 group A member 2)
- HNRNPH1 (heterogeneous nuclear ribonucleoprotein H1)
- CITED2 (Cbp/p300 interacting transactivator with ED-rich tail 2)
- RLF (RLF zinc finger)
- KCNQ5 (potassium voltage-gated channel subfamily Q member 5)
- MAP4K3 (mitogen-activated protein kinase kinase kinase kinase 3)
- ERO1A (endoplasmic reticulum oxidoreductase 1 alpha)
- RERE (arginine-glutamic acid dipeptide repeats)
- MED13L (mediator complex subunit 13L)
- PHF21A (PHD finger protein 21A)
- THSD4 (thrombospondin type 1 domain containing 4)

Decreased expression (100):
- AREG (amphiregulin)
- RPS2 (ribosomal protein S2)
- TMSB10 (thymosin beta 10)
- ITGB1 (integrin subunit beta 1)
- ANKRD12 (ankyrin repeat domain 12)
- RPS12 (ribosomal protein S12)
- DCBLD2 (discoidin, CUB and LCCL domain containing 2)
- RPS6 (ribosomal protein S6)
- RPL26 (ribosomal protein L26)
- ACTG1 (actin gamma 1)
- ERRFI1 (ERBB receptor feedback inhibitor 1)
- RPL38 (ribosomal protein L38)
- RPS8 (ribosomal protein S8)
- STARD4 (StAR related lipid transfer domain containing 4)
- RPLP2 (ribosomal protein lateral stalk subunit P2)
- RRM2 (ribonucleotide reductase regulatory subunit M2)
- HSP90B1 (heat shock protein 90 beta family member 1)
- RPL9 (ribosomal protein L9)
- RPL23 (ribosomal protein L23)
- RPS29 (ribosomal protein S29)
- RPL37A (ribosomal protein L37a)
- TPT1 (tumor protein, translationally-controlled 1)
- CNRIP1 (cannabinoid receptor interacting protein 1)
- RPLP1 (ribosomal protein lateral stalk subunit P1)
- RPS21 (ribosomal protein S21)
- RPL19 (ribosomal protein L19)
- RTN4 (reticulon 4)
- RPL11 (ribosomal protein L11)
- NLGN1 (neuroligin 1)
- RPS19 (ribosomal protein S19)
- KTN1 (kinectin 1)
- MYL12A (myosin light chain 12A)
- RPS23 (ribosomal protein S23)
- CLTC (clathrin heavy chain)
- PTMS (parathymosin)
- PCDH7 (protocadherin 7)
- EIF3A (eukaryotic translation initiation factor 3 subunit A)
- RPL37 (ribosomal protein L37)
- NPM1 (nucleophosmin 1)
- TAF15 (TATA-box binding protein associated factor 15)
- TMEM41B (transmembrane protein 41B)
- STAT1 (signal transducer and activator of transcription 1)
- RPS27A (ribosomal protein S27a)
- RPL36 (ribosomal protein L36)
- EIF1 (eukaryotic translation initiation factor 1)
- PDE4D (phosphodiesterase 4D)
- GAPDH (glyceraldehyde-3-phosphate dehydrogenase)
- KIF5B (kinesin family member 5B)
- RPL12 (ribosomal protein L12)
- RPS13 (ribosomal protein S13)
- RPL7 (ribosomal protein L7)
- RPS20 (ribosomal protein S20)
- VIM (vimentin)
- WWOX (WW domain containing oxidoreductase)
- RPL36A (ribosomal protein L36a)
- TXNRD1 (thioredoxin reductase 1)
- PRRC2C (proline rich coiled-coil 2C)
- ATP11A (ATPase phospholipid transporting 11A)
- IPO7 (importin 7)
- RPL8 (ribosomal protein L8)
- RPS27 (ribosomal protein S27)
- RPS25 (ribosomal protein S25)
- MAP3K14 (mitogen-activated protein kinase kinase kinase 14)
- LUC7L3 (LUC7 like 3 pre-mRNA splicing factor)
- RPL35A (ribosomal protein L35a)
- NDUFV2 (NADH:ubiquinone oxidoreductase core subunit V2)
- NIPBL (NIPBL cohesin loading factor)
- SET (SET nuclear proto-oncogene)
- SQSTM1 (sequestosome 1)
- NFE2L2 (NFE2 like bZIP transcription factor 2)
- PTMA (prothymosin alpha)
- NEGR1 (neuronal growth regulator 1)
- RPS3 (ribosomal protein S3)
- NR2F1 (nuclear receptor subfamily 2 group F member 1)
- RAB10 (RAB10, member RAS oncogene family)
- TENM3 (teneurin transmembrane protein 3)
- SETD5 (SET domain containing 5)
- NCAPD2 (non-SMC condensin I complex subunit D2)
- OGA (O-GlcNAcase)
- MYL6 (myosin light chain 6)
- TNPO1 (transportin 1)
- KDM5A (lysine demethylase 5A)
- EEF1A1 (eukaryotic translation elongation factor 1 alpha 1)
- GOLGA4 (golgin A4)
- FTL (ferritin light chain)
- SOS1 (SOS Ras/Rac guanine nucleotide exchange factor 1)
- RPL34 (ribosomal protein L34)
- RPL31 (ribosomal protein L31)
- RPS18 (ribosomal protein S18)
- ZC3H12B (zinc finger CCCH-type containing 12B)
- WNK1 (WNK lysine deficient protein kinase 1)
- ATP5F1E (ATP synthase F1 subunit epsilon)
- HSPA8 (heat shock protein family A (Hsp70) member 8)
- ZNF217 (zinc finger protein 217)
- SLC38A2 (solute carrier family 38 member 2)
- RIMKLB (ribosomal modification protein rimK like family member B)
- SERPINB2 (serpin family B member 2)
- XPOT (exportin for tRNA)
- ACTR2 (actin related protein 2)
- TUBB6 (tubulin beta 6 class V)

Gene set: Perindopril (erbumine)_A-427
Perindopril (erbumine) perturbation in A-427 cell line (Tahoe Therapeutics)
